Organism: Homo sapiens
Source: Enrichr library LINCS L1000 Chem Pert Consensus Sigs
Set type: genes differentially expressed after treatment with a drug or compound
Resource: https://maayanlab.cloud/sigcom-lincs/#/Download

Up-regulated or higher (247):
CENPU, SRGN, MT2A, MICAL2, MCM4, CXCL14, RRAGD, TBC1D9, CDCA4, MLPH, CHAC1, FBLN1, CFH, TNFAIP2, HPRT1, SLC20A1, COL11A1, CD58, ASPN, PRKAR2B, CDKN1A, DDB2, SMARCA1, ADH1B, DCN,
ADD3, CFB, PPFIA1, IFI44, BAD, ST6GALNAC2, ALDH1A2, THEMIS2, IFI27, CHI3L1, CYBA, NPAS2, PPP1R3C, TM4SF1, IFIT1, NXN, FAS, E2F8, AHNAK2, BIN1, FUCA1, ECM1, IFI6, CILP, ELK3,
RGS2, PPIC, KRT19, COCH, CPB1, FADS2, MCUB, GATA2, HABP2, SPON2, CBX6, KRT16, RASSF2, ZNF512B, CRISPLD2, ZWINT, POLE2, ABHD3, NID1, FBLN5, CHI3L2, ICAM2, FABP4, HLA-DQA1, GJA1,
RAD51C, AURKB, NFATC3, LEF1, SERPINA5, FAP, CD52, TOMM34, TXNDC9, CCNE1, TNFRSF10B, CTSK, NPDC1, WSB2, DNAJC9, SCGB2A1, PCLAF, INPP1, SRPX, AGR2, ITPR3, ESR1, TM4SF4, CCND3, CFD,
CDC6, MCM6, NPY, ALDH7A1, EHD3, HLA-DRB1, SULT1C2, CLU, SMAD3, GINS2, POLD3, PDXK, GDF15, MN1, STK39, MGP, MT1X, S100A8, ANXA10, LUM, GSTM3, DTL, RFC4, HLA-DRA, SPINK2,
USP1, PDGFRL, IGF1, TMEM45A, SFRP4, CTTN, MOXD1, AMIGO2, NAT1, NISCH, CPA3, MICALL2, ABCC5, ZCCHC24, MMP7, MEA1, PRDX2, RRM1, SLC2A10, RAP1GAP, DUSP5, CSK, SQLE, FSTL1, BIK,
PLAT, TPSAB1, TNFAIP6, FZD10, TPM1, PYCARD, HLA-DPA1, KLHL21, FADD, GUCY1A1, IPO13, KCTD12, HLA-DPB1, RGS4, ENAH, SLC67A1, SDC4, LTBP3, DONSON, SLC39A8, SFN, PLK2, CCNE2, BID, LPAR2,
CLGN, LY96, DPYSL2, SLC5A6, CKAP4, PLSCR3, CYB561, PECR, MT1HL1, IRF9, HES1, ADGRG2, TYMS, PLBD1, CKM, TXLNA, DNM3, CSTB, TMEM106C, MAN2A1, DSE, PLXNC1, UBR7, GNG10, NPC1,
SLC12A7, MEST, MYH10, LOXL1, FBN2, LXN, BGN, COL14A1, PARP12, REEP1, ABCC3, CRABP2, HOXD1, RRM2, ACTA1, DSCC1, COL6A2, CYP1B1, TMEM97, QPCT, PALLD, KCNS3, EFNA1, LYZ, DHCR7,
OAT, GALE, DUSP7, CDK1, XPNPEP1, FTH1, DUT, TFPI2, PNMA2, MYBL2, SPINK1, MLLT11, SDC1, CSF2RB, STK25, G0S2, HSPA1A, RAP1GAP2, TSPAN4, SQOR, HMGCS1, AKR1B1

Down-regulated or lower (241):
DAAM1, GLYR1, CYP4B1, TRAPPC3, GSTA1, STK10, ATP11B, TUBB, PNRC1, RPS4Y1, MSX1, MCOLN1, CENPE, RNF38, SOX11, GPM6A, MED1, PHB2, IL2RG, CD320, PRKCQ, ADAM22, PPP1R11, BCL6, SELENOP,
PLP2, STON1, APOLD1, CARMIL1, ADIRF, ENPP2, PPP2CA, SCAMP1, LANCL2, SEPHS1, COBL, KLHL9, WT1, TPMT, FAM13A, NDNF, MPPED2, CCNF, ZBTB18, OLFM4, TXNIP, CENPF, TMT1A, LRP4, SLC35A3,
CLCN3, STOML2, ZNF165, BCLAF1, CDKN2C, FOXJ3, PDZK1IP1, NUDT4, TLN1, FAXDC2, MARCKS, BRD7, KIF14, EDNRB, CNOT3, ACADL, MMP9, TFF3, ADGRE5, AMZ2, PLIN2, DAXX, LPL, AATF, NOL4,
GPR183, UBE2S, RAMP3, TIAM1, PPP2R5E, SEC61G, CA4, EFEMP1, MRPL58, HSPA5, MAST4, IVNS1ABP, LIMCH1, DMD, HNRNPAB, JPT2, ANKS1A, HUWE1, PIK3CB, ASPM, CDH3, TBL1XR1, EIF4B, PTEN, HMGA1,
GREB1, KRT1, TPX2, GALNT6, DHRS2, PLA2G5, PTGER3, RGCC, FCGBP, ADGRA3, RRS1, SAP18, AMPH, PTTG1, ST6GAL1, ZMIZ1, SCNN1A, HMMR, IL7R, ABCF1, CDC20, AQP4, PHLDA1, DCTN3, AMMECR1,
TMSB15A, TGFBR3, LMO3, OPN3, EIF3H, FAM107A, ATF7IP, PTPRZ1, ZNF580, NPM1, FABP1, SLC15A2, FUT9, HNRNPA2B1, SLC6A8, SOWAHC, SFTPA2, KCNJ16, CXCL3, RASA1, TIMP3, CUTA, SORL1, PEG3, NPTX2,
VCP, CTSC, BBOX1, KDM7A, SPON1, ABCA3, RIOX2, GPSM3, MBOAT7, PODXL, PLK1, DDX10, GLUL, EREG, KLF6, ARID1A, CHCHD7, FUBP1, HSD11B2, CAMK2N1, SLC25A46, SLC25A6, CAAP1, ASCL1, AGPAT1,
STK17A, KAT6A, IL11RA, SPINK4, NEK2, ASPH, RFNG, PTBP2, DEPDC1, CLASRP, NEDD9, WAC, MDFIC, AQP3, BAG6, KIFC1, PTPRK, RBPMS, CLIC3, LEFTY1, CDCA3, DEPP1, ARHGDIA, MAP2K5, INSM1,
HERPUD1, EGLN3, KLHDC8A, TDP2, RSL1D1, SNX1, HEPH, SATB2, RBM7, RNF44, FBL, AREG, PEX6, SLC4A4, SINHCAF, ENC1, CSNK2B, KLK11, CLTB, ID4, POLR1D, RAB11FIP1, CD44, ATP12A, NONO,
KIF20A, SLC12A2, TGFBI, ECHDC3, FZD5, NES, TAPBP, ACE2, CALB1, AHNAK, RBMX, IGFBP5, RASIP1, BTG1, HMGB3, RPIA

Gene set: Tofogliflozin
